6hr amitriptyline
Rattus norvegicus, Enrichr library TG GATES 2020

Set type: genes differentially expressed in rat or human cells and tissues after a compound
Resource: https://toxico.nibiohn.go.jp/english/

Genes (157):
Abhd13, Ablim3, Abtb3, Acacb, Ackr4, Acot4, Acsm2, Adgrl1, Afg2a, Agxt2, Ahctf1, Ak4, Akr1c1, Akr1c12, Aldh1a1, Aldh1a7, Als2cl, Amotl2, Apex1, Arhgap42, Arl11, Atl2, Bcl2l1, Bmp8a, C1h11orf24,
Caprin2, Cars1, Cavin2, Ccdc86, Ccng2, Cd99l2, Ciapin1, Cish, Cited2, Cpt2, Cryz, Ctps1, Cyp26b1, Cyp2d4, Cyp3a18, Cyp4a3, Daam1, Ddx21, Dhrs7, Dusp1, Ednra, Eef1akmt2, Eef1e1, Elapor1, Epha2,
Fabp2, Fam174c, Fam89a, Fan1, Fasn, Fitm2, Foxp1, Frat2, Frzb, Fzd1, Fzd4, Gadd45b, Gadd45g, Gar1, Greb1l, Gtpbp4, Hamp, Hhex, Hnrnpu, Hycc2, Hykk, Iars1, Igf2bp3, Insig1, Irf2bpl,
Irgq, Kank1, Kiaa0040, Kif16b, LOC100912093, LOC102547700, LOC102553917, LOC102554026, Lyst, Mafb, Map2k6, Mbp, METTL7A1, Mthfr, Mtmr7, Myc, Nampt, Nars1, Ndufaf4, Noct, Nolc1, Nop58, Obp3, Pak1ip1, Pcp4l1,
Pcsk9, Pdp2, Plekhf1, Plxnb1, Polr3k, Ppan, Ppp1r14a, Ppp2r1b, Pprc1, Prdm10, Ptpdc1, Ptpn21, Rab40b, Rapgef4, Rbm39, Rbm5, RGD1559600, Rrp12, Rufy3, Saxo6, Scd, Serpina7, Sh3bgrl, Slc22a5, Slc25a48,
Slc35a5, Slc7a1, Snx10, Sorl1, Spink1, Spry1, Srxn1, Stbd1, Steap3, Sybu, Syne1, Syne2, Tbc1d31, Tcea3, Thbd, Tor3a, Trib1, Trmt61a, Tsku, Ttpal, Ugt2b1, Vav2, Wdr12, Wdr43, Wfdc2,
Xiap, Yars1, Zfand2a, Zfp467, Zfp655, Zfyve21, Zswim1
